# HNF4A KD HUMAN GSE25417 CREEDSID GENE 1357 DOWN

Organism: Homo sapiens
Source: ChEA3 benchmark signatures
Content: genes that go down after a single transcription factor is knocked out, knocked down or overexpressed (GEO study)

Genes (275):
DPP4, GATM, CRYM, RAB25, PODXL, REEP6, RSPO3, PNPT1, VTN, CTSV, AK4, EEF1B2, LASP1, CYP4X1, TPI1, PGK1, ADM, ALDOC, TAFA4, AGT, TMT1B, RPL26, RPLP0, RPS7, RCN2,
CREG1, STIMATE, STK26, RPL17, RPL7A, UQCRH, RPL36, LDHA, HEY1, GNPAT, SLC39A14, PPP1CC, G0S2, SERPINA1, FGG, ATP5F1A, EIF3D, HMGN1, CD24, LINC02381, ADA2, MAPK6, SNHG6, ADD3, HACD2,
TTR, RPS3, ID2, IGFBP7, CCNG1, LGALS3, AFP, GLDC, TF, TOMM7, IGFBP6, GARS1, ATP5MC3, MT1HL1, FGA, SLC7A7, CCNB1IP1, NUDT4, MXI1, SAT1, ALDH2, SURF4, RPL30, LCP1, AQP3,
CRIPTO3, SLC36A1, SERINC5, LYPLA1, MAL2, HLA-DRB5, HSPD1, RPL8, B4GALT4, ODC1, AMZ2, PLS3, PHGDH, RPS2, ALDOA, CD99, RSL24D1, CA3, RPS17, EPCAM, SLC2A14, SOAT2, ENO1, MIF, ATP6AP2,
ALDH1A1, P4HA1, UGT3A1, LINC00261, GLUD1, PFN1, HEBP1, ACOT13, GSTA1, OLA1, SYAP1, PABPC1, BNIP3, SYTL5, TDP2, RPL18, F2RL1, SELENOP, GAPDH, CKB, APOA1, APOE, RPS14P3, RPL3, RPL21,
NDRG1, HLA-DRB1, ALDH6A1, UQCRB, TOMM20, FBL, ATP1A1, S100A10, TUBB4B, OAZ1, ASNS, CA4, MPC2, BMP2, SMS, EIF4B, TUBB3, CST1, MSMO1, GLRX5, RPS9, CYB5A, GPC3, PRR13, LDHB,
PROM1, PRDX4, APOC3, RNF128, DDIT4, ZFP36L2, PGAM1, SLC25A5, ZFAS1, RPL18AP3, PABPC3, PRDX1, PKM, DERA, WDR54, PEBP1, FLRT3, RPL7, DNAJC15, KRT19, STRADB, ENOPH1, NAP1L1, ATP5MG, AHCY,
RPS8, TMED9, GPI, RBP4, CA2, RPL24, PKDCC, TXNDC17, CPE, YBX1, BEX1, RPL12, HNRNPA1, SLC2A3, APOM, CDKN1C, EIF3L, COL18A1, ANKMY2, SDC4, MGST2, COX7A2, MTTP, RPL34, APLP2,
LAMA1, SLC7A5, PTGES3, CDH2, TMEM123, TMEM141, ERP29, RPL35A, TMEM258, SOX17, UGT2B28, APOA4, APOC1, SELENOW, WASF1, ARL6IP1, ATP5ME, LAMB1, SPINT2, APOA2, MMP1, TMEM256, TUBB2B, ID3, RAD23B,
AKR1D1, RPL29, DDC, LIN28A, FGB, APOB, RAP1B, HSP90AB1, RPS16, ESRP1, RPL6, RPL36A, GSTO1, RPL4, PITX2, ERVH48-1, NME1-NME2, KPNA2, MYOF, GDI2, APELA, NACA, ACY1, PRDX6, PDZK1,
FAM162A, ABRACL, AHSG, HMGB2, EIF3CL, S100A16, RPLP0P6, PSAT1, RAP2C, TXNDC12, ETFA, ASH2L, RPL22, ID1, CAMK2D, SNRPD2, RPL32, PGM1, GLUD2, MGST1, CEBPA, FGFR3, RPL19, RPL11, S100A14
